Set: Identifying Immature Peripheral Blood GSE125500 1
Species: Mus musculus
Database: Enrichr library RNAseq Automatic GEO Signatures Mouse
Study: GSE125500
Set type: genes differentially expressed between conditions of a GEO RNA-seq study

Up-regulated or higher (250):
4930523C07Rik, Aacs, Abhd10, Acaa1a, Actr6, Acvr1b, Ada, AI607873, AI837181, Alas1, Anapc13, Ap2m1, Apobec3, Aqp9, Arhgap11a, Arhgap31, Arpc1a, Atox1, Atp5f1e, Atp5pd, AU040320, Aurkaip1, Baiap3, Bcap31, Bloc1s1,
Bmf, Btf3l4, C920009B18Rik, Calcrl, Capns1, Ccdc126, Ccdc180, Ccdc71l, Ccdc80, Cd300c, Cd300ld, Cd52, Cdv3, Cebpzos, Cep43, Cep85, Chac1, Chchd2, Chmp1a, Cited4, Cks2, Cldn15, Clec5a, Cnpy2, Coa4,
Cops8, Cox5a, Cox6a1, Cox8a, Coxfa4, Crlf2, Cyb5r4, Dgat1, Dmwd, Dnah6, Dnajc15, Drap1, Dusp23, E2f2, Eef1g, Egfl8, Elovl7, Elp1, Emp3, Eps8l1, Epsti1, Ercc1, Evi2, F12, Fabp5,
Fam177a, Fanca, Fbxo31, Fbxw11, Fgfr1op2, Fiz1, Fkbpl, Foxd4, Gde1, Ggct, Ghdc, Gm10080, Gm18752, Gm6548, Gnaz, Gnl1, Gpx4, Gsn, Gsr, Gvin1, H1f2, H2-D1, H2-Eb2, H2-Q10, H2-Q7,
H2ac19, H2ac25, H2bc4, Hmga1, Hmgb1, Hmgn2, Hnrnpa3, Hpgd, Hsbp1, Hsd17b8, Hycc1, Ibtk, Iffo2, Ifi204, Ifi209, Irgc, Isca1, Iscu, Isoc2b, Isyna1, Kif13a, Klhdc4, Larp7, Letmd1, Lrrc27,
Lsm4, Ly6a2, Lynx1, Marchf2, Marveld2, Mcur1, Med22, Mfsd1, Miga1, Mpc1, Mpst, Mrpl24, Mrpl34, Mrpl48, Mtfr1l, Mtrnr2l7, Myl6, Mylip, Naip5, Ndufa1, Ndufa3, Ndufa7, Ndufaf7, Nfu1, Nmrk1,
Ntan1, Nudt7, Ogdh, Ost4, Parvg, Pbx4, Pctp, Pex11b, Pfdn6, Pink1, Plbd1, Ppp2cb, Ppt2, Prcp, Prdx6, Prss57, Psma3, Psmb2, Psmb5, Psmc3, Pttg1, Purg, Pwwp2b, Ramp1, Rbbp8,
Rbpms, Rdh13, Ring1, Rnf187, Rnps1, RP24-560O24.2, Rpl21, Rpl26, Rpl28-ps1, Rpl29, Rpl30, Rpl35a, Rpl37rt, Rps2, Sc5d, Scnn1a, Scrg1, Sec22c, Sema4f, Sfn, Sft2d1, Sfxn2, Sh2b2, Sh3bgrl3, Sh3pxd2a,
Sh3tc1, Sirpb1b, Sirpd, Skint3, Slc15a2, Slc25a22, Slc25a51, Smarce1, Smg9, Smim14, Smim7, Spcs1, Srp14, Ssr1, Stat4, Stfa1, Stk38l, Tcf19, Tex261, Tma7, Tmem128, Tmem38a, Tmsb10, Tmsb4x, Tnfaip8,
Tnfrsf18, Tnfsf9, Tpm3, Trim12a, Trim30d, Trim5, Tspan2, Tulp4, Tut1, Ube2f, Ube2r2, Ube2v1, Ubxn8, Unc93b1, Uqcr11, Vill, Vnn3, Wdfy1, Wrn, Pex1, Zfp773, Zfp874a, Zfp947, Zmat5, Znhit1

Down-regulated or lower (250):
2610005L07Rik, 4930438A08Rik, 6820431F20Rik, Abca3, Abhd4, Abr, AC132444.6, Acaa1b, Adam17, Adarb2, Adora3, Adtrp, Afap1, Agl, Akt2-ps, Ambra1, Apol7c, Por, Armc6, Atad2, Atp6v0c-ps2, Atxn1, BC100530, Bend4, Bhlhe40,
Bmpr2, Ca8, Ccar2, Cd200r1, Cd200r4, Cd300ld2, Cd3d, Cdc42ep3, Cers5, Cfap54, Cgnl1, Cmah, Cmc2, Col20a1, Coro2a, Crybg2, Ctnnb1, Ctse, Cux2, Cyb5r1, Cyp4f17, Dbi, Dennd2d, Dip2a, Dnah8,
Dnai7, Dram2, Drd2, Dynlt1b, Edem2, Eno1b, Errfi1, Fam234b, Fbp1, Fcgr2b, Fndc9, Foxn2, Galnt10, Gba2, Gbp2b, Gcnt1, Gm10709, Gm11868, Gm12345, Gm12663, Gm13394, Gm13410, Gm13841, Gm14292, Gm15459,
Gm15603, Gm15707, Gm15772, Gm15931, Gm15989, Gm16505, Gm16510, Gm18733, Gm19587, Gm19791, Gm20472, Gm2539, Gm3375, Gm38247, Gm42669, Gm45038, Gm4875, Gm5380, Gm5401, Gm5575, Gm5828, Gm5855, Gm5898, Gm6166, Gm6222,
Gm6594, Gm6728, Gm6733, Gm6828, Gm6916, Gm7125, Gm7293, Gm7809, Gm8199, Gm8210, Gm8494, Gm8730, Gm8815, Gm9522, Gm9625, Gm9765, GM9864, Gpi-ps, Gsk3b, Gspt2, Gvin-ps3, Gvin-ps5, Gvin-ps6, Gvin5, H2-Ea,
H2-Q2, H2-T13, H2-T27, H2-T5, H2-T7, H2ac1, H2ac20, H2af-ps2, H2bc18, Haus2, Hdac1-ps, Hebp1, Hps1, Ice1, Ifnar2, Igsf8, Inppl1, Ints3, Irag2, Itln1, Itpa-ps1, Elk3, Kcnj8, Kcnk6, Kctd11,
Kifc3, Kiz, Klc2, Klra17, Kpna2rt, L1cam, Lhx1, Lrrc57, Ly6c1, Mdh2, Me2, Mfap1a, Mfsd6, Mia2, Micall1, Mier3, Mnd1, Msh5, Mtus1, Ndfip2, Nlrp1b, Noct, Nopchap1, Nr1h4, Nrg1,
Ovgp1, P2ry2, Padi3, Pals1, Pde7a, Peli2, Pianp, Pik3r4, Pira2-ps1, Plekhn1, Ppp1r12a, Ppt1, Prkx, Prxl2c, Psip1, Pwwp2a, Pyroxd2, Rbpj-ps3, Rhbdd2, Rnase4, Rnps1-ps, RP23-179K7.3, Rpl3-ps1, Rps18-ps3, Rps18-ps6,
Rps3a2, Rusc2, Sapcd1, Satb1, Sgip1, Simc1, Sipa1l3, Slc28a2b, Slc35d2, Slc38a6, Slc4a7, Slc7a7, Slc9b2, Smc6, Snca, Sntb2, Snx24, Spaar, Ssh1, Stt3b, Styxl1, Tbk1, Tbl3, Tdg-ps, Tdg-ps2,
Tmem181b-ps, Tmem62, Tmod4, Tmt1a, Tomm40l, Tpm3-rs7, Trim30e-ps1, Trim34b, Ttbk2, Ube3c, Ubiad1, Ubr1, Ugt8a, Utp4, Vamp4, Vsig10, Wdr59, Wdr77, Ywhaq, Zfp467, Zfp69, Zfp692, Zfp760, Zfp868, Zzz3
